Afatinib_SNU-423
Homo sapiens, Harmonizome dataset Tahoe Therapeutics Tahoe 100M Perturbation Atlas

Afatinib perturbation in SNU-423 cell line (Tahoe Therapeutics)

Set type: drug perturbation
Association: gene-drug perturbation associations by differential expression of gene following drug perturbation
Measurement: gene expression by RNA-seq

Increased expression (100):
NAMPT FTH1 DCBLD2 CD44 MYH9 SPARC HDAC9 MSN ITGA2 AKAP12 MKI67 STAT1 HSP90AA1 STC1 EEF2 SFTPA2 IGFN1 IGFBP7 B2M IFIT3 EEF1A1 VCL IFIT2 CDCP1 PHLDA1
TIMP2 EIF2AK2 SRRM2 ATP2B1 MLPH C3 RPS12 CALD1 DDX60L PCBP2 CENPF STC2 WWOX TOP2A HSP90AB1 NRP1 MT2A BNIP3 NAV2 MCL1 EDIL3 EGR1 NR3C1 RPL3 NFE2L1
MX1 FOXP1 GRN TAPBP HSPA8 SYNJ2 UACA TPM3 CCNL1 PLSCR1 DSTN DUSP5 APLP2 ZBTB38 SYNE2 RPS2 OAS3 IFIT1 WWTR1 RB1CC1 ITGB1 ARRDC3 PLIN2 IFI6 CD59
MYADM SNX3 LGALS3BP AXL SYAP1 FHIT JMJD1C PARP14 CTSA VEGFA SOX9 TBC1D5 TNIP1 ZNF148 LAMP2 PMP22 SMC1A ZC3H12B MAGI2 FOSL1 TRAF3IP2 SH3RF2 KTN1 CAMK1D CTSB

Decreased expression (100):
FN1, IER3, HSPA5, FRMD4A, TPT1, IQCJ-SCHIP1, HSP90B1, PDE10A, SOD2, KCNMA1, IGFBP3, PGK1, COL6A3, TRIO, CADM1, RPS24, WSB1, KDM3A, GLIS3, GAPDH, CANX, P4HA2, MORF4L2, OGA, TANC2,
ZFAND3, FRMPD4, INTS6, HMGA2, ANXA2, PLOD2, RBM39, RAB1A, AGAP1, COL5A1, RAI14, EXT1, SPAG9, ACTG1, UBE2E2, ACSL4, KDM5B, FAM20C, TSC22D2, DLG1, TMEM263, GBE1, NPEPPS, PFKFB4, NAP1L1,
TMSB10, CCBE1, FUS, ERO1A, GNAS, HELZ, HDLBP, AHNAK, BTG1, AFF4, WDR45B, COL1A1, IARS1, PNRC1, AKT3, RABGEF1, CAVIN1, LOC112694756, QKI, RPLP1, RPL35A, P4HA1, NDRG1, PIK3C2A, RLF,
TAOK1, RPL38, PTMA, ARID4B, AFF3, MXI1, GRIN2A, VDAC1, SDCBP, ZCCHC7, RAB7A, GNB1, CDH13, COL4A2, ARL6IP1, WTAP, MARCKS, GOLGA4, SFRP1, TMSB4X, HBP1, VIM, PAPPA, TRPC4AP, TAF1D
